CPC015 A549 24H-lovastatin-10.0
Homo sapiens, Enrichr library LINCS L1000 Chem Pert

Set type: genes differentially expressed after treatment with a drug or compound
Resource: https://clue.io/

Up-regulated or higher (62):
ABHD2, ADH5, AGFG2, AKAP13, AMZ2, ANXA11, APMAP, APOBEC3A, APOBEC3B, ARHGAP33, ARID5B, ASB4, ASPN, ATF4, ATF7IP, ATP6V0E1, C11orf71, CASP10, CASP6, CCDC144A, CD69, CENPN, CHCHD7, CHD3, CHERP,
CIB2, CORO1A, CUL5, CYP1A2, EIF3A, EPHB2, ETF1, FICD, FRZB, GAR1, GNG5, GOLGA1, GYG2, HADHB, HBB, HLA-DRA, IFNA2, IGHM, KIRREL1, LOXL1, ME2, MLLT11, P4HA2, PHGDH, PLS1,
PRCP, PRY, RETREG2, TIPARP, TMEM132A, TRIM13, UFM1, UTP25, WDR26, WIPI1, ZNF451, ZNF586

Down-regulated or lower (40):
AKT1 ANGEL2 API5 ARHGAP26 ASAH1 ASAP2 CAP2 CARMIL1 CDKN2D CMAS CNMD CYBB DDX27 EPB41L1 IARS2 IGF1R IL27RA IPO9 JPT2 KCNMA1 LHCGR LOC100505650 MPZL1 NPC1 NR3C1
NR4A2 PIGH PPP1R3A PPP2R5D PRAF2 PROS1 PRPF18 PYY SRCAP TALDO1 TANC2 TM9SF1 XBP1 ZNF821 ZNF83
